Set: Engineering Directs Vascularization Multilineage GSE159491 4
Species: Homo sapiens
Database: Enrichr library RNAseq Automatic GEO Signatures Human
Study: GSE159491
Set type: genes differentially expressed between conditions of a GEO RNA-seq study

Up-regulated or higher (250):
ZNF772, RPL36A, DDI2, RPS10, PEX19, RPL7A, PRDM5, RPS14, RMND5A, SPG21, RPS8, IST1, ITM2A, H4C11, APEH, MID1IP1, RPL9P8, RPS18, ADSS1, RPL22, BTBD3, AMER1, MAP2K6, RPL30, RGS2,
LRRC75A, ZNF581, ERG28, RP11-1035H13.3, STARD7, CRKL, RPS2, NOP53, PRPSAP2, RPS9, PCCA, NDUFB11, HSD17B4, GYG2, FH, DENND2A, ACVR2B, ZNF22, ATP8B2, TMEM258, SLC25A6, OGT, NREP, PLLP, RPL23,
ZNF217, RP11-371A22.1, NEK2, PPM1H, COA3, RP11-1070B7.3, ZNF322, HNRNPA0, RPL35A, DDX17, RPL11, HLTF, JMJD7, RP11-359E7.3, RPS21, C2orf68, RPS24, RP11-632C17__A.1, CCNG1, FGFR1, WDR72, SLC25A3, RPS11, RPL41, INSIG1,
RPLP0, TMTC4, ARPIN-AP3S2, RPS3, TGIF2, SPAG5, EEF1A1P11, WBP1, DHRS13, RPL3, IDH1, EEF1A1, ZMYM3, SLX1B, PHB2, PBX2, RPL27A, DVL2, CCNB1IP1, PTCH1, ABCB7, PLAG1, MTA3, PHGDH, ATP5F1A,
TMEM177, RPS15A, USP21, CNOT1, RPS12, EEF1G, MAPK8, ATP5F1B, FAM3C2P, RPL12, SMIM19, IARS1, SLC37A4, PCMTD2, RPS28, SLC13A3, ADGRL2, DET1, MPDU1, PPIL3, RPS7, BDH2, RPS29, PAN2, RPS13,
PCSK9, COXFA4, SIAH1, MRPL15, PRDX1, RAD54L, RPSA2, SHPK, RP11-255H23.2, RPS23, HMGCR, BAG4, RPL34, KLHDC3, TIAM1, DDOST, RPL37A, RP11-305M3.2, CHRM3, RPL13A, ADGRA3, KIT, THOC6, MYCL, PRELID1P1,
CACHD1, EIF3L, PIGU, SMG1P3, EEF1A1P5, RPS4X, UQCRC2, TOMM20, WDR83OS, RPL10, ZNF16, RP11-1415C14.3, RPS25, PTPN13, PYURF, ZNF627, RPL9, RP11-464D20.2, EEF1A1P3, SMO, NDUFA3, PPP1CC, RPL13P12, UBL5, COX5B,
RP11-67P15.1, CENPV, RPL37, LIG3, RP1-40G4P.1, ATP5MC2, SDHC, AHCY, SLC25A11, RFX3, GNPDA1, RNF5, TET1, RPL6, RPL29, DENND11, TADA1, PLCL2, RPL17, SLC30A6, EEF1A1P13, EEF1A1P9, LRP6, RP11-408P14.1, HNRNPUL2,
PAIP2B, OSBPL10, COX8A, RPL13, RPL7, CPSF4, IFT27, TOMM7, KLF15, MLEC, EIF4B, CTDSP2, RPL41P2, NXPH2, SMAD4, FBN3, RPS19, ENPP1, RPS16, RPL10A, RPL21, RPL31, RPS27, RPL39, RPS28P7,
RPL15, WASH5P, THAP12, APH1A, UQCRH, ATP5MC3, H2AC19, MEST, ATRAID, TMEM203, CZIB, ZNF485, ATPAF1, CHST14, ZNF395, NDUFA9, TMEM97, TFAP2C, CSRNP3, FMC1, RPL18, SLITRK3, RPL32, RPS3A, RPS5

Down-regulated or lower (250):
CRYAB, CYCSP55, SQSTM1, WBP2, IER3, KRT18, EIF2AK2, PSG2, SBDSP1, TIMP1, MAFK, TNIP1, AC127070.1, MT-ND4L, SLFN5, TNFRSF12A, KRT18P17, ITPR3, KRT8, FRMD6, H4C12, KRT6A, PTCH2, EDN1, SP100,
ANKRD1, IFIT2, MCTP1, CTTN, RP11-217O12.1, MRPL50P2, ATP5IF1, WNT7A, RTKN, OR2I1, CASP4, SYF2, MGLL, AC104534.3, FLNC, BUB1B-PAK6, PHLDA2, CDC42EP3, PEA15, RP11-465B22.3, CREB5, BNIP5, CSRP1, FBLIM1, RPL3P4,
DUSP10, JUNB, OAS3, RP11-796G6.1, KRT8P5, SCN9A, SPRR2A, FGF23, CPA2, FABP5P3, EIF2S2P4, CHMP4B, PARP12, PIEZO1, EMP3, SAA1, HSPB1, AC005943.2, RP3-437C15.1, NCF2, PARP14, ZNF354B, IFI44, ITGB1P1, RPL36AP45,
COL4A3, SINHCAFP3, RHOBTB1, ANKLE2, ACTB, CDKN2A, RAB6B, DSTN, AC023908.1, LAMC2, MYD88, RP11-96O20.4, LCE2C, SLC15A2, BICC1, SERPINB7, SAMD9L, TACC1, SH2D4A, ACTBL2, PSMC1P1, SERPINB8, SP140L, ATL3, USP53,
MRTFA, DNAJA1P3, NKAIN4, SPTBN1, MYOZ2, POF1B, OSMR, DAPK3, AC007192.4, HMGB1P20, AL358113.1, RP11-724O16.1, ODAPH, EEF1B2P3, NACA4P, ECM1, ACTN1, CGB8, AP003419.11, SNRPEP4, FAIM, GPS2, OAS1, KRT8P51, NPM1P40,
MVP, KCNK6, RPLP2, ITGBL1, MAP7D1, MTRNR2L6, TNFRSF11B, IFI27, COL4A4, COX6A1P2, RP11-1275J23.3, RP11-325O24.5, CYGB, FSTL3, GBP1, CRIM1, SKOR2, TINAGL1, CXCL2, TNFAIP8, SELENOM, JUND, RP11-38O23.4, ARPC1B, ITGB4,
CRCT1, MTRNR2L1, CLTB, RP11-212D19.4, MAP3K7CL, NOMO3, LIF, PRAG1, RP11-3J10.7, ENSAP2, STAT1, LAMA5, SKAP2, EHF, VGLL3, CCN1, ATP5PD, RASGRP1, CDKN2B, GJB3, KLRC3, ATP10A, IFIT3, DGKA, EPS8,
TRIM21, KRT8P18, REEP5, RP11-357K9.2, CEP170B, NCEH1, PDLIM7, ACTG1, MYH9, SHB, HABP4, C5orf63, JAK1, PLP2, CTB-63M22.1, HSD3B1, RP11-164H5.1, EHBP1L1, SPHK1, STK10, IRF9, FTH1P8, EEF1A2, SYNPO, MYL12A,
RPL13AP5, OLR1, SNRNP27, HELZ2, TNF, HINT3, MTRNR2L12, ITGB1, MATN3, ISG15, ZFHX3, MTRNR2L11, RGS3, CALM2P2, LRRFIP1, RP2, MTRNR2L10, PDLIM3, BIRC3, RIPOR2, TMEM52B, OTUD1, MUC13, RIGI, RP11-433O3.1,
IRF7, KRT7, MTRNR2L8, NAV3, KRT8P37, HEPACAM, TRIOBP, RP11-761N21.2, RPS23P8, KRT18P15, TRIM58, IFI6, OAS2, ITGA2, ACSM5, DDX60, RP11-466H18.1, MX1, FAUP1, AC002985.3, CSRP3, RP11-425L10.1, CNN1, CTC-273B12.7, S100A11
